# Increased resistance to toxin in HEK293T, Typhoid Toxin 40.0 pM

Organism: Homo sapiens
Source: BioGRID ORCS
Library: GECKO v2 (CRISPRn, knockout, Cas9)
Format: Pool, positive selection
Genes scored: 19030
Analysis: MaGeCK
Hit criterion: Score.3 (FDR) < 0.15
Study: Chang SJ (2019), PMID 30951565

Phenotypic readout: cell proliferation|these results are from a screen using the Geckov2 sub-pool B library to screen HEK293T cells for genes whose loss confers resistance to typhoid toxin

Hits (27):
- VPS54 (VPS54 subunit of GARP complex): MaGeCK Score 1.31e-10
- TMEM165 (transmembrane protein 165): MaGeCK Score 3.4e-10
- UNC50 (unc-50 inner nuclear membrane RNA binding protein): MaGeCK Score 1.37e-09
- SLC35A1 (solute carrier family 35 member A1): MaGeCK Score 5.57e-09
- ARL1 (ARF like GTPase 1): MaGeCK Score 6.18e-09
- SLC35A2 (solute carrier family 35 member A2): MaGeCK Score 1.09e-08
- COG5 (component of oligomeric golgi complex 5): MaGeCK Score 3.77e-08
- SYVN1 (synoviolin 1): MaGeCK Score 4.38e-08
- VPS51 (VPS51 subunit of GARP complex): MaGeCK Score 5.34e-08
- VPS53 (VPS53 subunit of GARP complex): MaGeCK Score 6.68e-08
- SEL1L (SEL1L adaptor subunit of SYVN1 ubiquitin ligase): MaGeCK Score 8.84e-08
- TMED2 (transmembrane p24 trafficking protein 2): MaGeCK Score 4.9e-07
- JTB (jumping translocation breakpoint): MaGeCK Score 2.62e-06
- COG1 (component of oligomeric golgi complex 1): MaGeCK Score 3.59e-06
- YIPF5 (Yip1 domain family member 5): MaGeCK Score 3.7e-06
- COG7 (component of oligomeric golgi complex 7): MaGeCK Score 4.3e-06
- COG8 (component of oligomeric golgi complex 8): MaGeCK Score 1.56e-05
- COG4 (component of oligomeric golgi complex 4): MaGeCK Score 1.61e-05
- CATSPER3 (cation channel sperm associated 3): MaGeCK Score 1.71e-05
- GPR107 (G protein-coupled receptor 107): MaGeCK Score 2.62e-05
- NMT1 (N-myristoyltransferase 1): MaGeCK Score 2.71e-05
- COPB2 (coat protein complex I subunit beta 2): MaGeCK Score 3.98e-05
- SCYL1 (SCY1 like pseudokinase 1): MaGeCK Score 4.68e-05
- COG2 (component of oligomeric golgi complex 2): MaGeCK Score 4.72e-05
- TM9SF2 (transmembrane 9 superfamily member 2): MaGeCK Score 4.8e-05
- C5orf15 (chromosome 5 open reading frame 15): MaGeCK Score 6.69e-05
- COPB1 (coat protein complex I subunit beta 1): MaGeCK Score 6.78e-05

Cells: HEK293T (Embryonic Kidney Cell Line)
Setup: Toxin Exposure, 1 Hours, Typhoid Toxin 40.0 pM
Phenotype: response to toxin
